Sapanisertib_NCI-H1792
Homo sapiens, Harmonizome dataset Tahoe Therapeutics Tahoe 100M Perturbation Atlas

Sapanisertib perturbation in NCI-H1792 cell line (Tahoe Therapeutics)

Set type: drug perturbation
Association: gene-drug perturbation associations by differential expression of gene following drug perturbation
Measurement: gene expression by RNA-seq

Increased expression (100):
- CD44 (CD44 molecule (IN blood group))
- FNDC3B (fibronectin type III domain containing 3B)
- SMAD3 (SMAD family member 3)
- NAMPT (nicotinamide phosphoribosyltransferase)
- SOD2 (superoxide dismutase 2)
- FTH1 (ferritin heavy chain 1)
- VIM (vimentin)
- NAV2 (neuron navigator 2)
- GAPDH (glyceraldehyde-3-phosphate dehydrogenase)
- SIPA1L1 (signal induced proliferation associated 1 like 1)
- CD55 (CD55 molecule (Cromer blood group))
- AKAP12 (A-kinase anchoring protein 12)
- ABTB2 (ankyrin repeat and BTB domain containing 2)
- PCBP2 (poly(rC) binding protein 2)
- EEF2 (eukaryotic translation elongation factor 2)
- MAP4K4 (mitogen-activated protein kinase kinase kinase kinase 4)
- PALM2AKAP2 (PALM2 and AKAP2 fusion)
- ELL2 (elongation factor for RNA polymerase II 2)
- ZEB2 (zinc finger E-box binding homeobox 2)
- HIF1A (hypoxia inducible factor 1 subunit alpha)
- ITGA2 (integrin subunit alpha 2)
- KYNU (kynureninase)
- ECE1 (endothelin converting enzyme 1)
- ERO1A (endoplasmic reticulum oxidoreductase 1 alpha)
- KDM2A (lysine demethylase 2A)
- HIVEP2 (HIVEP zinc finger 2)
- ANKRD28 (ankyrin repeat domain 28)
- OSMR (oncostatin M receptor)
- TGM2 (transglutaminase 2)
- NR3C1 (nuclear receptor subfamily 3 group C member 1)
- MYO10 (myosin X)
- TFPI (tissue factor pathway inhibitor)
- NEDD4L (NEDD4 like E3 ubiquitin protein ligase)
- SIK3 (SIK family kinase 3)
- DOCK4 (dedicator of cytokinesis 4)
- CDCP1 (CUB domain containing protein 1)
- ATP2B1 (ATPase plasma membrane Ca2+ transporting 1)
- GPRC5A (G protein-coupled receptor class C group 5 member A)
- SERPINE1 (serpin family E member 1)
- BASP1 (brain abundant membrane attached signal protein 1)
- LOX (lysyl oxidase)
- AKAP9 (A-kinase anchoring protein 9)
- RFFL (ring finger and FYVE like domain containing E3 ubiquitin protein ligase)
- RB1CC1 (RB1 inducible coiled-coil 1)
- PPFIBP1 (PPFIB scaffold protein 1)
- PITPNC1 (phosphatidylinositol transfer protein cytoplasmic 1)
- LDHA (lactate dehydrogenase A)
- ATP13A3 (ATPase 13A3)
- NFATC2 (nuclear factor of activated T cells 2)
- ITGB1 (integrin subunit beta 1)
- MYC (MYC proto-oncogene, bHLH transcription factor)
- IRAK2 (interleukin 1 receptor associated kinase 2)
- COXFA4L3 (cytochrome c oxidase associated subunit FA4L3)
- HSP90B1 (heat shock protein 90 beta family member 1)
- RAB27B (RAB27B, member RAS oncogene family)
- NPC1 (NPC intracellular cholesterol transporter 1)
- MT2A (metallothionein 2A)
- HAS2 (hyaluronan synthase 2)
- EXT1 (exostosin glycosyltransferase 1)
- TNIP1 (TNFAIP3 interacting protein 1)
- SYAP1 (synapse associated protein 1)
- ARHGAP5 (Rho GTPase activating protein 5)
- YBX3 (Y-box binding protein 3)
- LOXL2 (lysyl oxidase like 2)
- PABPC1 (poly(A) binding protein cytoplasmic 1)
- CTNND1 (catenin delta 1)
- PLOD2 (procollagen-lysine,2-oxoglutarate 5-dioxygenase 2)
- NTN4 (netrin 4)
- HNRNPA1 (heterogeneous nuclear ribonucleoprotein A1)
- FHIP1A (FHF complex subunit HOOK interacting protein 1A)
- ATP2B4 (ATPase plasma membrane Ca2+ transporting 4)
- TBC1D5 (TBC1 domain family member 5)
- IL1R1 (interleukin 1 receptor type 1)
- SFTPA2 (surfactant protein A2)
- LHFPL2 (LHFPL tetraspan subfamily member 2)
- PTBP3 (polypyrimidine tract binding protein 3)
- OS9 (OS9 endoplasmic reticulum lectin)
- BIRC3 (baculoviral IAP repeat containing 3)
- ADAM17 (ADAM metallopeptidase domain 17)
- RNF24 (ring finger protein 24)
- ZBTB38 (zinc finger and BTB domain containing 38)
- MAST4 (microtubule associated serine/threonine kinase family member 4)
- DAAM1 (dishevelled associated activator of morphogenesis 1)
- LAMA4 (laminin subunit alpha 4)
- TBC1D8 (TBC1 domain family member 8)
- TXNRD1 (thioredoxin reductase 1)
- USP47 (ubiquitin specific peptidase 47)
- OPTN (optineurin)
- LRP1B (LDL receptor related protein 1B)
- SBF2 (SET binding factor 2)
- EEF1A1 (eukaryotic translation elongation factor 1 alpha 1)
- ARIH1 (ariadne RBR E3 ubiquitin protein ligase 1)
- VMP1 (vacuole membrane protein 1)
- PRKCSH (PRKCSH beta subunit of glucosidase II)
- GALNT2 (polypeptide N-acetylgalactosaminyltransferase 2)
- B2M (beta-2-microglobulin)
- EIF1 (eukaryotic translation initiation factor 1)
- DPYSL3 (dihydropyrimidinase like 3)
- DUSP5 (dual specificity phosphatase 5)
- RAB8B (RAB8B, member RAS oncogene family)

Decreased expression (100):
- FN1 (fibronectin 1)
- SDK1 (sidekick cell adhesion molecule 1)
- CDH13 (cadherin 13)
- PDE4D (phosphodiesterase 4D)
- AGAP1 (ArfGAP with GTPase domain, ankyrin repeat and PH domain 1)
- ITPR1 (inositol 1,4,5-trisphosphate receptor type 1)
- MAML3 (mastermind like transcriptional coactivator 3)
- PSD3 (pleckstrin and Sec7 domain containing 3)
- TMSB10 (thymosin beta 10)
- MTSS1 (MTSS I-BAR domain containing 1)
- MEF2A (myocyte enhancer factor 2A)
- RABGEF1 (RAB guanine nucleotide exchange factor 1)
- PRELID2 (PRELI domain containing 2)
- NRG1 (neuregulin 1)
- FAM20C (FAM20C golgi associated secretory pathway kinase)
- CAMK1D (calcium/calmodulin dependent protein kinase ID)
- HSPA5 (heat shock protein family A (Hsp70) member 5)
- DPYD (dihydropyrimidine dehydrogenase)
- SLC5A3 (solute carrier family 5 member 3)
- FBN1 (fibrillin 1)
- TMTC1 (transmembrane O-mannosyltransferase targeting cadherins 1)
- NPAS2 (neuronal PAS domain protein 2)
- IGFBP3 (insulin like growth factor binding protein 3)
- ZNF804A (zinc finger protein 804A)
- HDAC4 (histone deacetylase 4)
- ADAMTS6 (ADAM metallopeptidase with thrombospondin type 1 motif 6)
- GALNT18 (polypeptide N-acetylgalactosaminyltransferase 18)
- TAS2R14 (taste 2 receptor member 14)
- CUX1 (cut like homeobox 1)
- CDK14 (cyclin dependent kinase 14)
- OXR1 (oxidation resistance 1)
- HMGA2 (high mobility group AT-hook 2)
- DDIT3 (DNA damage inducible transcript 3)
- APBB2 (amyloid beta precursor protein binding family B member 2)
- CXCL8 (C-X-C motif chemokine ligand 8)
- TIMP3 (TIMP metallopeptidase inhibitor 3)
- COL7A1 (collagen type VII alpha 1 chain)
- DST (dystonin)
- MECOM (MDS1 and EVI1 complex locus)
- INTS6 (integrator complex subunit 6)
- GLCCI1 (glucocorticoid induced 1)
- ANK3 (ankyrin 3)
- SYT1 (synaptotagmin 1)
- TPT1 (tumor protein, translationally-controlled 1)
- UBE2E2 (ubiquitin conjugating enzyme E2 E2)
- PTMA (prothymosin alpha)
- PRR16 (proline rich 16)
- EFCAB13 (EF-hand calcium binding domain 13)
- CFAP20DC (CFAP20 domain containing)
- TTC3 (tetratricopeptide repeat domain 3)
- PYGL (glycogen phosphorylase L)
- DTNA (dystrobrevin alpha)
- NLK (nemo like kinase)
- TRPS1 (transcriptional repressor GATA binding 1)
- DLG1 (discs large MAGUK scaffold protein 1)
- SUPT3H (SPT3 homolog, SAGA and STAGA complex component)
- MAGI2 (membrane associated guanylate kinase, WW and PDZ domain containing 2)
- ABCA6 (ATP binding cassette subfamily A member 6)
- SCD (stearoyl-CoA desaturase)
- P4HB (prolyl 4-hydroxylase subunit beta)
- RAI14 (retinoic acid induced 14)
- WARS1 (tryptophanyl-tRNA synthetase 1)
- PRRX1 (paired related homeobox 1)
- MTHFD1L (methylenetetrahydrofolate dehydrogenase (NADP+ dependent) 1 like)
- CLMP (CXADR like cell adhesion molecule)
- GFPT1 (glutamine--fructose-6-phosphate transaminase 1)
- DIAPH2 (diaphanous related formin 2)
- NAV3 (neuron navigator 3)
- MRPS6 (mitochondrial ribosomal protein S6)
- TBC1D22A (TBC1 domain family member 22A)
- KCNMA1 (potassium calcium-activated channel subfamily M alpha 1)
- PTPRB (protein tyrosine phosphatase receptor type B)
- CP (ceruloplasmin)
- SERPINE2 (serpin family E member 2)
- PTPN13 (protein tyrosine phosphatase non-receptor type 13)
- HNRNPA2B1 (heterogeneous nuclear ribonucleoprotein A2/B1)
- LIMCH1 (LIM and calponin homology domains 1)
- PTGS2 (prostaglandin-endoperoxide synthase 2)
- ABCA9 (ATP binding cassette subfamily A member 9)
- BMERB1 (bMERB domain containing 1)
- PRH1 (proline rich protein HaeIII subfamily 1)
- SUMF1 (sulfatase modifying factor 1)
- SH3RF3 (SH3 domain containing ring finger 3)
- GNAS (GNAS complex locus)
- HERC4 (HECT and RLD domain containing E3 ubiquitin protein ligase 4)
- AHNAK (AHNAK nucleoprotein)
- NAV1 (neuron navigator 1)
- CACNB4 (calcium voltage-gated channel auxiliary subunit beta 4)
- SNTB1 (syntrophin beta 1)
- TMEM165 (transmembrane protein 165)
- ARHGEF10 (Rho guanine nucleotide exchange factor 10)
- TANC2 (tetratricopeptide repeat, ankyrin repeat and coiled-coil containing 2)
- RAB7A (RAB7A, member RAS oncogene family)
- UBR5 (ubiquitin protein ligase E3 component n-recognin 5)
- STXBP5 (syntaxin binding protein 5)
- ITGB3 (integrin subunit beta 3)
- ERN1 (endoplasmic reticulum to nucleus signaling 1)
- RPL35A (ribosomal protein L35a)
- PAG1 (phosphoprotein membrane anchor with glycosphingolipid microdomains 1)
- ENOSF1 (enolase superfamily member 1)
